Gene list: Dexmedetomidine_SW 1088
Species: Homo sapiens
Database: Harmonizome dataset Tahoe Therapeutics Tahoe 100M Perturbation Atlas
Description: Dexmedetomidine perturbation in SW 1088 cell line (Tahoe Therapeutics)
Set type: drug perturbation
Association: gene-drug perturbation associations by differential expression of gene following drug perturbation
Measurement: gene expression by RNA-seq

Increased expression (100):
ZC3HAV1, NAMPT, ELL2, ITGA5, UBE2H, RSAD2, SOD2, GRB10, HOOK2, YWHAZ, CAVIN1, HIF1A, DDIT4, CRIM1, WNT5A, EGR1, GPRC5A, CD59, PARP14, OGA, CXCL8, PDIA4, HIVEP2, RORA, GAPDH,
CEMIP, ZFP36L1, ENO1, ZNFX1, CAMTA1, BOD1L1, WARS1, YWHAQ, JMJD1C, RERE, RICTOR, PDCD6IP, PPP2R5C, SLC7A11, CD44, WDR45B, VMP1, CORO1C, AHR, SBF2, SLMAP, SMURF1, PLAUR, SKP1, LRCH1,
MAP4, SDC4, NEMF, MYLK, RAD21, EGLN3, FOSL2, NIBAN2, FBXO34, GPATCH8, SEPTIN10, ATP13A3, RPL14, SREBF2, RSF1, STK17A, RPL26, PPP3R1, CST3, CDYL, ZMYM2, CUL4B, TMEM131, LHFPL2, DHX36,
YME1L1, BBX, REL, TTC28, PRKCA, PER1, PITPNB, DNAJC1, BAIAP2L1, MAPRE2, SRRM1, CHD6, ARHGAP5, COPB2, PRRC2C, TSC22D1, EXT1, GFPT2, UBE3A, ARHGAP12, SNX14, EIF5B, ZNF516, PTTG1IP, ARID5B

Decreased expression (100):
- COL6A3 (collagen type VI alpha 3 chain)
- IGFBP3 (insulin like growth factor binding protein 3)
- SPARC (secreted protein acidic and cysteine rich)
- TMSB10 (thymosin beta 10)
- ERRFI1 (ERBB receptor feedback inhibitor 1)
- MT2A (metallothionein 2A)
- SERPINE1 (serpin family E member 1)
- VIM (vimentin)
- CADM1 (cell adhesion molecule 1)
- MAP1B (microtubule associated protein 1B)
- LOX (lysyl oxidase)
- CDH13 (cadherin 13)
- TIMP3 (TIMP metallopeptidase inhibitor 3)
- CALU (calumenin)
- F3 (coagulation factor III, tissue factor)
- COL5A1 (collagen type V alpha 1 chain)
- TFPI (tissue factor pathway inhibitor)
- AKAP12 (A-kinase anchoring protein 12)
- NDRG1 (N-myc downstream regulated 1)
- LOXL2 (lysyl oxidase like 2)
- P4HA1 (prolyl 4-hydroxylase subunit alpha 1)
- GOLGA4 (golgin A4)
- FTL (ferritin light chain)
- SEMA5A (semaphorin 5A)
- P4HB (prolyl 4-hydroxylase subunit beta)
- PDIA3 (protein disulfide isomerase family A member 3)
- COPA (coat protein complex I subunit alpha)
- NAV1 (neuron navigator 1)
- ACTG1 (actin gamma 1)
- CALD1 (caldesmon 1)
- TENT5A (terminal nucleotidyltransferase 5A)
- ITGAV (integrin subunit alpha V)
- MORF4L2 (mortality factor 4 like 2)
- HSPA9 (heat shock protein family A (Hsp70) member 9)
- AP3B1 (adaptor related protein complex 3 subunit beta 1)
- RPS3 (ribosomal protein S3)
- GARS1 (glycyl-tRNA synthetase 1)
- FNDC3B (fibronectin type III domain containing 3B)
- CAV1 (caveolin 1)
- PDIA6 (protein disulfide isomerase family A member 6)
- ATXN1 (ataxin 1)
- ZNF395 (zinc finger protein 395)
- KMT2E (lysine methyltransferase 2E (inactive))
- SEC31A (SEC31 homolog A, COPII component)
- HYCC1 (hyccin PI4KA lipid kinase complex subunit 1)
- CALR (calreticulin)
- CHD9 (chromodomain helicase DNA binding protein 9)
- B2M (beta-2-microglobulin)
- HSP90B1 (heat shock protein 90 beta family member 1)
- ZCCHC7 (zinc finger CCHC-type containing 7)
- RPS6 (ribosomal protein S6)
- TGFBI (transforming growth factor beta induced)
- NBAS (NBAS subunit of NRZ tethering complex)
- PSD3 (pleckstrin and Sec7 domain containing 3)
- MED13L (mediator complex subunit 13L)
- LRRFIP1 (LRR binding FLII interacting protein 1)
- FTH1 (ferritin heavy chain 1)
- PTGES2 (prostaglandin E synthase 2)
- HLA-A (major histocompatibility complex, class I, A)
- MGLL (monoglyceride lipase)
- COL4A2 (collagen type IV alpha 2 chain)
- CALM1 (calmodulin 1)
- KLF7 (KLF transcription factor 7)
- PCBP2 (poly(rC) binding protein 2)
- RPL35A (ribosomal protein L35a)
- LMAN1 (lectin, mannose binding 1)
- HNRNPH1 (heterogeneous nuclear ribonucleoprotein H1)
- SRPK2 (SRSF protein kinase 2)
- SETD5 (SET domain containing 5)
- AP1G1 (adaptor related protein complex 1 subunit gamma 1)
- COL1A2 (collagen type I alpha 2 chain)
- HMGA2 (high mobility group AT-hook 2)
- CD99 (CD99 molecule (Xg blood group))
- MON2 (MON2 regulator of endosome-to-Golgi trafficking)
- MYOF (myoferlin)
- TAF15 (TATA-box binding protein associated factor 15)
- RTN4 (reticulon 4)
- TANC2 (tetratricopeptide repeat, ankyrin repeat and coiled-coil containing 2)
- PGM3 (phosphoglucomutase 3)
- PAG1 (phosphoprotein membrane anchor with glycosphingolipid microdomains 1)
- SND1 (staphylococcal nuclease and tudor domain containing 1)
- LIMS1 (LIM zinc finger domain containing 1)
- CDK6 (cyclin dependent kinase 6)
- NKTR (natural killer cell triggering receptor)
- AKAP9 (A-kinase anchoring protein 9)
- GPBP1 (GC-rich promoter binding protein 1)
- RABGEF1 (RAB guanine nucleotide exchange factor 1)
- PTPN14 (protein tyrosine phosphatase non-receptor type 14)
- MBD5 (methyl-CpG binding domain protein 5)
- IBTK (inhibitor of Bruton tyrosine kinase)
- SH3KBP1 (SH3 domain containing kinase binding protein 1)
- MBNL2 (muscleblind like splicing regulator 2)
- USP34 (ubiquitin specific peptidase 34)
- PIBF1 (progesterone immunomodulatory binding factor 1)
- COL6A1 (collagen type VI alpha 1 chain)
- TIMP2 (TIMP metallopeptidase inhibitor 2)
- RAB1A (RAB1A, member RAS oncogene family)
- MBNL1 (muscleblind like splicing regulator 1)
- AFF3 (ALF transcription elongation factor 3)
- EIF2AK3 (eukaryotic translation initiation factor 2 alpha kinase 3)
